Organism: Homo sapiens
Source: Enrichr library LINCS L1000 Chem Pert
Set type: genes differentially expressed after treatment with a drug or compound
Resource: https://clue.io/

Up-regulated or higher (185):
SPINK2 TBC1D1 BAG4 RIMS2 ITGB2 SLC30A10 ALDOB CLEC7A SYNGR3 NQO2 ASF1A CHMP1B CAT OGFRL1 RFPL2 C2CD2L PLXDC1 CEP72 CBLL1 LSM14A BAP1 ABCA1 MARS1 HLA-DRB4 BNC2
CCDC59 SLC3A2 APOBEC3G CACNA1I ITGA2B TANC2 CFH DARS1 CETN1 TBC1D9B PRDM5 HNRNPA3 LOXL1 CCL25 APOE ENTREP3 HAVCR1 PRCP PTK2B CCDC92 RNF34 NOC2L NPRL3 TP53 ATP5MJ
DTNA SERPINB13 ADAM11 FKBP1A GNA11 JPT2 C6orf15 AP3S2 HSPH1 GTF2F1 MLNR RITA1 ERLIN1 CDKN2D GRIK1 CGGBP1 HEMK1 IGHM FOXF1 ALOX5AP SQLE ARHGAP12 CNKSR1 MVB12B HBB
UNC93B1 TRIM13 FAM234B DERA EIF5A MPC2 DCAF10 ADCY2 PLXNA1 CCNA2 RABL6 ESR1 CDH15 NPY POLD4 CYLD ADH5 ETV2 DNAJC6 TAOK2 SPACA9 NRF1 DNMT3L ELP3 INVS
C11ORF48 JUN ABCB4 ERG ANP32A TAF4 ANKRD12 FERRY3 CTF1 LYRM1 ERGIC3 CACNG5 RREB1 CAPRIN1 PTPN22 ADD3 APEH CANT1 AASS NPEPL1 FAM53C BAZ2A GTSE1 NPR2 GTF2E2
BLCAP FBXO9 BMP7 CDHR1 HLF FH RPA1 ADRA2A CAV2 C11orf71 PKP3 CDC14A RENBP TMEM97 CD81 ARHGAP33 EIF5B EP300 PRX PAX4 PLCE1 ATAD2 H2BC8 ZNF33B NOX4
ITGB3 STX1A EDEM3 MELK PRKAG2 PTGDR ARHGEF3 BMP3 SOX11 ABAT TCERG1 CPD ARHGAP32 CEP97 GABRB3 HNF4G ADCYAP1 WASHC3 DICER1 HSD17B11 HSP90B1 TPI1 GAPDH RPAP1 CLN3
HOXB8 CCDC25 APPBP2 METTL4 ANKRD17 ATP9B RBM15B CELF3 CDKN3 CASKIN2

Down-regulated or lower (184):
ABCD1, ABHD2, ACAT2, ACLY, ACOT9, ACSL5, ADAM5, ADAMTS2, AFF1, AGGF1, AKR1C1, AMH, ANXA2, ANXA2P3, APOC4, APOD, APOE, ARF1, ARHGAP26, ARL1, ART3, ASGR2, ATG2B, ATM, ATP6V0A2,
ATP6V1D, AURKA, B4GALT4, BCAT1, BCKDHB, BCL6, BID, BIN1, BOLA1, BRCA2, BZW1, C6orf47, CACNG1, CACNG2, CACYBP, CADM3, CAPN2, CAPNS1, CAPRIN2, CBFB, CD14, CD84, CDC25A, CDC42, CDHR5,
CDK19, CDK2, CEP83, CEP85, CHMP6, CHST3, CIB2, CLUL1, CMA1, CMPK1, CNOT4, CNTNAP1, COASY, COBLL1, COPB2, CORO1A, CPNE1, CPNE3, CTNNA1, CTSE, CYP1A1, CYP2C9, DDR1, DDX3X, DENND3,
DENR, DLGAP1, DLK2, DLX5, DNAJC9, DNASE2, DOCK9, DOT1L, DRAP1, DSG2, DZIP3, EED, EFCAB14, EIF1, EIF3G, EIF4EBP1, ELK1, EPRS1, ERBB2, ESRRA, FBXW4P1, FGFR2, FKBP15, FLJ11292, FN3K,
FOLH1, FOXK2, FRMD4B, FUT9, GABRG2, GCAT, GFI1B, GGA3, GLRA2, GMDS, GNA11, GNAS, GOLGB1, GPR135, GPRC5B, GUCY1A2, GUK1, HAUS7, HDLBP, HGF, HMBS, HMGCR, HNRNPL, HSPA1A, IFRD2,
IKBKB, INTS3, KARS1, KCNJ13, KCNJ14, KDSR, KIFBP, KIR3DL1, KYAT3, LHCGR, LINC01565, LRIT1, MACF1, MAPK9, MAPKAPK2, MBNL1, ME2, MINDY2, MSH6, MTFR1, NAXD, NET1, NIBAN1, NR4A2, NUP210,
NUS1P3, PAFAH1B1, PGRMC1, PIP4K2B, PLXND1, PRKACA, PSME1, PSME2, PTK2, QTMAN, RAB11B, RAB27A, RECK, RRN3, RRP12, RXYLT1, SEC61A2, SMNDC1, SNTB2, SPTAN1, ST3GAL5, SUGCT, TARBP1, TEDC2, TENT4A,
TGFBR2, TRAM2, YRDC, ZMYM2, ZNHIT2, ZSCAN12, ZSCAN16, ZYX, ZZEF1

Gene set: CPC006 VCAP 24H-curcubitacin i-10.0
